# psoriasis DOID-8893 mouse GSE27628 sample 819

Organism: Mus musculus
Source: Enrichr library Disease Perturbations from GEO
Set type: genes differentially expressed in disease samples or models against controls
Resource: http://www.ncbi.nlm.nih.gov/geo/

Up-regulated or higher (263):
Svep1, Ccl7, Sh2d5, Plac8, Rab31, Ltb, Alox8, Clec4a3, P2ry6, D530037H12Rik, Chil3, Uox, 6330436F06RIK, LOC100038947, Saa3, Sectm1a, Cd209e, Smim3, Clec4d, Itgae, Psmb9, E2f7, Degs2, Lce3a, Lce3b,
Tfpi2, Cdhr1, Itgb2, Areg, Stom, Ptger2, Has2, Rnf152, Flrt2, Dusp6, Serpina1a, Ptges, C1qb, Arc, Il24, C3, Ccl2, Dmp1, S1pr3, Ear2, Igkv6-23, Pla2g4d, Tgtp1, Il7r, Cxcr6,
Mir100hg, S100a9, Timp1, Pdpn, Gvin1, Lce3f, Cxcl2, Ccr3, Cd83, A130040M12Rik, Sprr2a2, Rnase2b, Dubr, Mmp10, Rnase2a, Pla1a, Klk9, H2-K1, Clca2, D230019N24Rik, Lcp1, Itgax, Ms4a4d, Sprr2f, Clec7a,
Ear12, Ccl8, Cd52, Mmp13, Tnc, H2-Q7, Csf2rb2, Cd14, Il1b, Il1rl1, Defb3, Fmnl2, Mcpt1, Coro1a, Ear3, Bhlhe22, Ccl11, Gjb6, Ccn1, Ifi47, Hdc, Oas1a, AW112010, Parp8, Neu2,
Srgn, Ifi202b, Ca4, Rbp1, Gm12606, Sprr2j-ps, Sprr2i, Lilrb4a, Antxr2, Ptprc, Ccl3, Igf2bp2, Lce3c, P2ry10, Bcl3, Clec4e, Oasl2, Krt16, Scnn1g, Gsdmc2, Casp4, Csf3r, Clec4n, Tmprss11a, Xlr4c,
Cxcl16, Mcpt2, Cilp, Cxcl5, Ano4, Hbegf, Tmprss11g, Fcgbp, Cxcl1, Tmem26, Gpr35, Fosl1, Nat8l, Sprr1b, Il6, Tyrobp, Gpr65, Mmp11, Icos, Cd86, Trav9d-3, Nppb, Slpi, Stfa2l1, Socs3,
Cd3d, Serpinb1a, AU015263, Mgl2, Samd12, Smox, Mmp12, 5930433N17Rik, 2310076G05Rik, 9530059O14Rik, Ccr1, Ifitm6, Mmp9, Fn1, Klk6, Phlda1, Hpgds, Fosb, Bcl2l15, Cd300lf, Pmaip1, Ifitm1, Sbno2, Cyp7b1, Epgn,
Pamr1, Serpine1, Elf3, Rbp2, Chil4, H2-Q6, Cytip, Fpr2, Gsdmc4, Ctla2a, Gpr171, Sprr2k, Adamts4, Hck, Slc34a2, Pxdc1, 5230400M03Rik, Krt6b, Rgs1, Ms4a6d, S100a8, AW555355, Ncf4, Cd2, Cd3g,
Has3, Il2rg, Cxcr4, Fyb1, Igh-VJ558, Havcr2, Il4ra, Sting1, Plaur, Ptpn22, GM19865, Fhl2, Ecscr, Steap1, Slfn4, Calca, Ang3, 5830406C21Rik, C1qtnf3, Tmigd1, Artn, Il18r1, Jchain, H2-Ab1, Junos,
Tph1, Sprr2d, Plek, A130071D04Rik, Fcgr2b, Ddah1, Gpr15lg, Vegfa, Pyy, Nlrc5, Prdm8, C1qa, Thbs4, Cpxm1, Nts, Tfec, Cxcl3, Slc16a3, Sprr2a1, Slfn10, Cd48, Matcap2, Pi15, Serpina3g, Igkv8-30,
Gsdmc, E430024C06RIK, Slfn2, Ctla4, Tslp, Fcer1a, Ca2, Ptgs2, Adam8, Ighg1, Mmp3, Fos, Adamdec1

Down-regulated or lower (336):
1110059G02Rik, 1700010D01Rik, 2310079G19Rik, 4933431E20Rik, 5430421N21RIK, 5430427M07Rik, 5730409E04Rik, 9130022E09, A030001D16Rik, A030003K21Rik, A030005K14Rik, A030005L19Rik, A030014E15Rik, Aadacl2fm1, Aadacl4fm5, Abca5, Abca8a, Abhd3, Ablim3, Acot1, Acox2, Acoxl, Acsm3, Acyp2, Adh1,
Adh6a, Adh7, Adig, Adipoq, Adtrp, Agmo, Agpat4, Agtr1a, Akap19, Akr1c18, Akr1c21, Alad, Aldh1a7, Aldh3a1, Ankrd29, Aox4, Ar, Armcx1, Arxes2, Atp12a, Bach2, Bambi, BB144871, Bbof1, Bbox1,
BC026600, Bhlhb9, Btc, C630043F03Rik, Ca3, Ca6, Calhm4, Calhm5, Camsap3, Cat, Cavin2, Cbs, Cd59a, Cers4, Ces1d, Ces4a, Cfd, Cidea, Cidec, Cldn23, Cldn8, Clec3b, Clxn, Cmtm8, Coch,
Col4a5, Col4a6, Cpm, Crym, Ctnnbip1, Cttnbp2, Cyp1a1, Cyp2f2, Cyp2g1, Cyp2j9, Cyp4b1, D730001G18RIK, Dapl1, Dbp, Dbt, Decr1, Defb6, Degs1l, Dusp18, Efemp1, Efhd1, Efna3, Egfl6, Ehhadh, Ell3,
Elovl3, Elovl6, Fa2h, Fam117a, Fam221a, Far2, Fbp1, Fhod3, Fmod, Foxc1, Frem2, Gabrp, Gal3st1, Gk5, Glb1l2, Glul, Gm11992, Gm7544, Gpam, Gpr155, Gprc5d, Gprin2, Gstm5, Gstt3, H2ac19,
Hacl1, Hemgn, Hnmt, Hoxc13, Hsd17b2, Hsd3b6, Hspa2, Inmt, Ints6l, Irs1, Irx4, Itm2a, Kazald1, Kcnk2, Kplce, Krt15, Krt2, Krt24, Krt25, Krt26, Krt27, Krt28, Krt31, Krt32, Krt33a,
Krt33b, Krt34, Krt35, Krt36, Krt39, Krt71, Krt73, Krt75, Krt79, Krt81, Krt82, Krt84, Krt85, Krt86, Krtap1-5, Krtap10-4, Krtap11-1, Krtap12-1, Krtap13, Krtap13-1, Krtap13-20, Krtap13-21, Krtap13-22, Krtap14, Krtap15-1,
Krtap16-1, KRTAP16-6, Krtap17-1, Krtap19-1, Krtap19-3, Krtap19-4, Krtap19-5, Krtap19-9b, Krtap2-4, Krtap21-1, Krtap22-2, Krtap26-1, Krtap28-13, Krtap3-1, Krtap3-3, Krtap4-1, Krtap4-13, Krtap4-16, Krtap4-2, Krtap4-25, Krtap4-6, Krtap4-7, Krtap5-1, Krtap5-2, Krtap5-3,
Krtap5-4, Krtap5-5, Krtap6-1, Krtap6-2, Krtap6-3, Krtap6-5, Krtap6-7, Krtap7-1, Krtap8-1, Krtap9-1, Krtap9-20, Krtap9-22, Krtap9-3, Lce1b, Lce1f, Lce1g, Lce1h, Lce1l, Lce1m, Ldlrad3, Lhpp, Lhx2, Tbx1, Lmo7, Lpl,
Ly6g6d, Lyg2, Mansc1, Marveld2, Mc5r, Mesp2, Mest, Mgll, Pfn2, Mpz, Mt4, Muc15, Mug3-ps, Myh14, Myoc, Myom2, Nrg4, Nudt12, Nudt17, Oas1c, Ogn, Olah, Olig1, Orm1, Otud1,
Padi3, Pak3, Panx3, Paqr5, Pcolce2, Pcp4, Pctp, Pdlim4, Pex11a, Pgap4, Phyhip, Pik3c2g, Pik3r1, Pir, Pla2g5, Plin2, Plin4, Pm20d1, Pm20d2, Pnpla3, Pnpla5, Rbp4, Rbp7, Pparg, Mbp,
Prlr, Pxmp4, Rarres1, Rassf3, Rassf9, Rdh1, Rdh11, Rdh9, Reep6, Rerg, Rgcc, Rgn, Rps4l, S100a3, Scara3, Cd36, Scd1, Scd3, Scgb1a1, Scrg1, Sec14l4, Secisbp2l, Selenbp1, Sema3e, Serpina3a,
Serpina3c, Serpina3k, Serpinb7, Sertad4, Sgcd, Sgpp2, Sh3gl2, Shisa2, Skint10, Slc16a14, Slc16a7, Slc22a4, Slc35g1, Slc40a1, Slc45a3, Slc46a2, Slc6a19, Snap91, Tcfl5, Tchhl1, Tesc, Tfap2b, Tlcd2, Tlcd3b, Tlcd4,
Tmem164, Tmt1a3, Tnmd, Tppp, Trim2, Vit, Vsig8, Vwa2, Wfdc18, Wif1, Xkrx

Study: GSE27628
